# CRCGN011_HEPG2_24H:G02

Organism: Homo sapiens
Source: Harmonizome dataset Carcinogenome Chemical Perturbation Carcinogenicity Signatures
Set type: small molecule perturbation
Association: gene-small molecule perturbation associations by differential expression of gene following small molecule perturbation
Measurement: gene expression by L1000 assay

triphenyl phosphate 19.9 um perturbation at 24 h in HEPG2 (Carcinogenome)

Increased expression (205):
GNAI1, FZD7, GPER1, NNT, KLHL21, INPP4B, ADRB2, LCN2, CBR3, BACE2, MYLK, H2BC21, PTPN6, HERC6, GSTZ1, RPL39L, LPAR2, KIFBP, EPHB2, DYRK3, ANO10, SQOR, PLP2, IL1B, CHN1,
E2F2, ARL4C, PHKA1, HOXA10, CST1, MLLT11, PRR15L, MAPKAPK2, SNAP25, RCN3, OXCT1, CRTAP, GDAP1, RXYLT1, PRKCH, COL11A1, MYRIP, PMAIP1, PLEKHA8, ZNF821, VPS28, JADE2, FUT3, HLA-DRA, FNBP1L,
KLHL9, TIAM1, PODXL2, BPGM, GLRX, JMJD1C, PEX11A, BPHL, CER1, MEST, APIP, ADAM10, TAOK3, GCA, CHRNB2, SEMA3B, CASP6, NFATC4, GABRB3, LGR4, DIXDC1, DSG2, GPATCH8, IL23A, VEZF1,
FGD6, RRAGA, CAVIN3, ZNF84, PKN1, CST4, SERPINI1, RHBG, NSD1, AARSD1, TSTD1, REG1B, MMP3, PPFIA2, INPP1, TSG101, PRDM4, THBS3, DNAJC10, VAT1, CH25H, RNF38, CRYBG3, EGR3, ENOPH1,
SLC22A3, WNT16, MELTF, DTX2, LOC107985101, DNAL4, HCK, FER, CCDC81, LEFTY1, CCP110, SP2, PCDHGA3, SDHB, DNMT3A, CST2, SIRT3, PGRMC1, TOPORS, DEFA5, KRT33A, SLC25A13, HERC1, PODNL1, FUT4,
EIPR1, DEFA6, FOXH1, DYSF, NSF, GARRE1, COX7A1, STC1, KAZALD1, LIMK1, SASH3, CRIPTO3, OTUB2, MKLN1, ZBTB22, HSD11B2, PLEC, BABAM2, ZNF589, ARPIN-AP3S2, PTBP2, ITIH5, VWA1, STX18, ATOH1,
PYCR1, RAB3D, CNN1, TREM1, HIP1, AATF, KIF3C, CPPED1, FOXA2, PRDM8, LPCAT1, HMGA2, TBC1D16, PLEKHJ1, SMU1, IFT70A, MTHFD2, ADAP1, MBD4, SHH, HOXB9, NMUR1, TMEM35A, DDX25, ALMS1,
FAM149A, P3H4, TDP1, LSAMP, TAOK1, SAMM50, MATN2, ACTN3, RNF43, LILRA2, GDE1, AACS, MYH13, RAB25, SYBU, ASXL2, IGF2R, TGFB2, RSU1, TNFRSF1B, DOK3, KIF1B, OLFML3, DNM1L, DNTT,
CNMD, RIOX2, ZNF426, ISG15, NINL

Decreased expression (177):
DNAJA3, CCDC86, TIMM9, TM9SF3, HERPUD1, MRPS2, IARS2, PCNA, TUBB6, CDC20, HSD17B11, CD320, NCK1, GNL3, PRPF19, CDC25B, GTPBP8, PAM16, CDPF1, OXA1L, SUV39H1, SYNE2, SLC35F2, ALDH7A1, RGS2,
RPS5, DDX41, NUCKS1, KIF2C, BNIP3L, LOC124907782, NOP14, NT5DC2, GSTM2, TMED9, MANF, EXOSC8, NCKIPSD, RPS8, ALG5, SSR4, CNOT7, GNAS, NOP2, TBC1D31, HOXA5, OXSM, RRP9, PRCP, MGRN1,
HSD17B10, TOE1, SZT2, DYNLT1, ITGB1BP1, MCM3, ZNF593, STIP1, BUB1B, RAD54L, SCAP, TXNDC5, HAX1, LAGE3, SLC39A1, TIPRL, RRP12, TGDS, STK25, TEX30, CASP3, STIMATE, CLUH, MRM3, AKAP8,
NOC3L, BFAR, NPDC1, GANAB, ZCCHC2, RPS12, NECAP2, WDR82, STAT1, FCHSD2, FBL, FARSA, ABCB4, PPRC1, BLMH, TRIM13, GPC1, HSD17B2, TROAP, LSM6, CEBPD, PCID2, ZNF500, LOC114841035, MDN1,
IPO13, DMRT1, SNX5, LAMTOR5, MNAT1, PEX26, PEX3, JUN, NR2F1, DUSP5, APOC1, ATF5, JMJD4, SNAP29, PTPRM, CNNM3, RBM15, MUS81, CIAO3, CCDC92, NUCB1, TMSB10, TBL3, TWNK, MAPKAPK5,
UBN1, IDH3G, CLPP, URB2, CDK5RAP1, RUSF1, DFFB, CCDC47, SHPK, CRBN, ANAPC2, MYO9A, DYNLT3, MAVS, PEF1, NCK2, DCK, BCAP31, GLOD4, SLC66A2, ERGIC2, NUP58, WDR76, SMARCD2, MSTO1,
FKBP1B, NSMF, EEF1E1, SUGCT, HYAL2, BRINP2, MRTO4, CDKN3, FOXM1, NDUFA7, ACTR5, WDR74, EN1, ATP8B2, MSLN, KRT17, SLC25A20, UBE2E1, SLPI, ARMCX3, RLF, TIMM17A, RPS19, ABCB1, PDIA3,
NDUFA1, RPS9
